Organism: Mus musculus
Source: Enrichr library HDSigDB Mouse 2021
Set type: gene signatures collected for Huntington's disease research
Resource: https://www.hdinhd.org/

Genes (379):
Camk2n1, Arhgap17, Prrt3, Rnf207, Mgst2, Lypd6b, Zp1, Igfbp6, Ppp1r1a, Krt10, Gnal, Hbegf, Gpr137b, Neto2, Tcap, Kcnt1, Inpp5j, Trib1, Itga9, Slc24a2, Kcnh3, Plcb1, Vwa1, Sack1e, Mybpc3,
Cacnb2, Slc18a3, Agt, Prima1, Pif1, Plekhg4, Gpr26, St8sia3, Vrk1, Pard3, Chrna7, Mdh2, Scn11a, Pvalb, Kcnq3, Ackr2, Ccl25, Htr2a, Grm4, Rragd, Kalrn, Rgs8, Plat, Tesc, Zmat4,
Hs3st4, Ano3, Rin1, Pde1b, Gdpd5, Rasgef1a, Camkk1, P3h1, Crlf1, Thbs4, Mocos, Cpne9, Rhobtb2, Dusp14, Pthlh, Thbs3, Noxred1, Fam240a, Ap1s1, Krtap20-24, Stk32a, Klk8, Lipa, Htr2b, Wfikkn1,
Sema7a, Chat, Atp2b1, Mei1, Rem2, Gpr88, Musk, Slc5a11, Zfpm1, Cpne5, Sohlh1, Phex, Cxadr, Gdf1, Hrk, Rgs11, Adra2c, Fam110d, Abcc8, Coch, Gpr83, Bcr, Il17rc, Crh, Pf4,
Nefh, Plxdc1, Pwwp2b, Camk2a, Pcsk2, N4bp3, Crabp2, Krt9, Las1l, Ankk1, Wnk4, Aldh1a7, Slc4a11, Rasgrp1, Drd1, Bst1, Fam78a, Drd2, C1qtnf12, Abi3bp, Syne1, Spata21, Nrn1l, Ctxn1, Frrs1l,
Retn, Endou, Atp2b2, Kcnj14, Rnf166, Gpd1, Dusp13, Trib3, Kcnh4, Shank3, Cdh4, Tnfrsf4, Adam8, Tspan2, Rarres1, Ngef, Pde7b, Gnb5, Wfs1, Pxdn, Elmod1, Myo5b, Deptor, Grpr, Tgm2,
Kcnc1, Sema4a, Baiap2, Upb1, Ppp3ca, Epha10, Gpr52, Klf2, Adcy9, Tnfrsf25, Syt2, Mxd1, Gpr6, Gprin3, Tmem116, Dgat2l6, Syndig1l, Serpind1, Acp5, Lingo3, Gadd45b, Cfp, Cabp1, Lrrtm1, Rspo1,
Trh, Rgs7bp, Cd4, Rbp4, Ier5l, Stab2, Inhba, Dclk3, Pfkp, Akt3, Cracdl, Jcad, Nrgn, Actn2, Sez6, Lynx1, Pgam2, Htr4, Fam163b, Pdp1, Trpc6, Ddit4l, Gdf15, Pradc1, Itpka,
Secisbp2, Foxp1, Rapgefl1, Tle6, Zfyve28, Tdrp, Arhgef39, Chgb, Jsrp1, Sprr1a, Acvrl1, Per1, Trank1, Crocc, Sumo3, Traip, Slc9a5, Gipc2, Nptx2, Etnppl, Fbln5, Add2, Lrrc10b, Sec14l1, Lcat,
Dysf, Drd4, Slc38a8, Cox6a2, Ptpn7, Pitpnm2, Serpine1, Mmp27, Tmem121b, Shisa7, Git2, Cish, Lrrk2, Ppp1r16b, Mnmip1, Itpr1, Arpp21, Sec14l3, Cldn11, Itga11, Tpm2, Ddn, Inf2, Slc35f3, Sh2d5,
Slit3, Slc24a4, Cyld, Atf6, Ppp6r1, Adcy5, Siglecl2, F7, Rasd2, Atp6v1c2, Tmod1, Grin2a, Ppp1r9a, Ccm2, Cpne2, Vdr, Gpx6, Rab37, Aoc1l1, Olfm1, Myt1l, Tamalin, Fst, Kdm4b, Nupr1,
Hlf, Rgs14, Rgs9, Zdbf2, Rasl10a, Phactr1, Socs2, Flrt3, Elapor1, Adgrg3, Pitpnm3, Inka2, Fndc9, Amhr2, Stac2, Camk4, Acvr1c, Smarca1, Ngfr, Adora2a, Arg2, Chn1, Dusp1, Hrh3, Ryr1,
Odf4, Ahnak2, Nrtn, Kash5, Tle2, Neu2, Pde10a, Dmkn, Kctd17, Il33, Ppp1r1b, Tmprss9, Scube3, Camk1g, Stard10, Myh7b, Ankrd35, Npas2, Wnt8b, Homer1, Plekhg5, Fbxl16, Thsd7a, Dok3, Gal,
Pwwp3a, Grin3b, Arid3b, Fgf3, Slc4a4, Hras, Pram1, Klf16, Grem1, Mas1, Aff3, Hpca, Camk2b, Coa5, Kazn, Gpr12, Ajap1, Ifitm10, Grifin, Tgfbr2, Npas1, Slc8a2, Dlgap2, Plk5, Cnr1,
Penk, B3gnt2, Gsg1l, Sbsn, Agfg2, Pcp4, Crebbp, Cyria, Kcns2, Kcnab3, Ecm1, Slc1a2, Septin5, Rgs4, Rbfox1, Mobp, Pdzd2, Dclk1, Tob1, Scn4b, Ptpn5, Slc1a5, Efhd1, Chrdl2, Camkk2,
Scgb3a1, Ppp4r4, Tmprss6, Gabrd

Gene list: Down-regulated Genes In R6/2 LNA-CTG Vs WT LNA-SCB Mice GSE85126
Study: GSE85126
